Organism: Homo sapiens
Source: CM4AI KOLF21J CRISPRi Gene Perturbation Atlas, Harmonizome

Up-regulated genes (249):
ACAN, ACOT1, ACSL6, ADAD2, ADAM29, ADIRF, ADORA1, ADTRP, AGR2, ALDOB, ANKRD33, ANKRD53, ANKRD63, APCDD1L, ARMCX4, AZGP1, BHMT2, BRD4, BUD31, C17orf107, C1orf116, C1orf146, C22orf42, C3orf80, CAMK2B,
CAPS, CARD6, CBLIF, CCDC134, CCDC160, CCDC83, CCDC89, CD27, CD8A, CDCP2, CDK3, CDKN2A, CES4A, CFAP107, CFD, CFHR4, CFHR5, CHRNA10, CHRNG, CKAP4, CKM, CLEC14A, CLEC5A, COX20, CPLANE2,
CXCL13, CXorf65, CYP4A22, DAPL1, DBX2, DCAF12L2, DEF6, DGKI, DHRSX, DNAH8, DPYS, DSCC1, DSG1, DUSP10, EBI3, ECEL1, EFEMP2, ELAPOR1, ERGIC2, FAM163A, FAM177B, FAM228A, FBXO40, FEM1A, FGF16,
FST, GDA, GDF9, GJB3, GOLGA8O, GOLGA8R, GPR162, GPR75, GPRC5D, GRID2, GRID2IP, GRIK5, GRK1, GSTA1, H3C2, H4C14, HBA2, HEG1, HES2, HSPB2, IGIP, IGSF22, IGSF6, IL18R1, IL1R2,
IMPG1, INAVA, IRX5, ITGB3, KCNC2, KCNE1, KCNN4, KIAA0319, KIAA1755, KIF4B, KLHL33, KLHL41, KMT2A, KMT5C, KRT86, KY, LCP1, LEP, LHX5, LIM2, LIN28B, LIPH, LMNTD1, LNX1, LOX,
LOXL4, LPAR5, LTF, MANBA, MAPK11, MBLAC1, MEST, METAP1, MKRN3, MS4A14, MTMR11, MTTP, MUC16, NDP, NEU4, NHERF4, NME8, NMNAT2, NOD2, NOTCH2NLA, NOTUM, NPIPB4, NPIPB5, NPPA, NRN1,
OAZ3, OR14A2, OR51M1, OR56B1, P2RX3, PBOV1, PCDHA2, PCDHB12, PCDHGB2, PCNX3, PDE1B, PDE3A, PDE7B, PDYN, PDZD9, PINK1, PLA2G5, PLEKHG2, PLPP4, PNLIPRP2, POPDC1, PPP2R2A, PRH2, PRM2, PRR15L,
PRRT1, PRSS37, PSPN, PTH1R, PTK6, PTP4A2, PTPRH, RAD18, RASA4, RBBP8NL, RELN, RGS6, RIF1, RIMS3, RNF220, RREB1, RTN4R, SAMD12, SAT1, SDS, SELPLG, SEPTIN12, SH3BP5L, SIX6, SLC32A1,
SLC35F6, SLC38A12, SLITRK1, SMPD1, SOST, SPAG6, SPON2, STMN3, SVOP, TACR1, TAF15, TCAF2, TCEAL5, TCP11, TDRD9, TEX53, TGM2, THBD, TLE6, TMED10, TMEM185A, TMEM62, TMEM95, TMPRSS11D, TNC,
TNIP2, TNIP3, TNR, TP63, TPPP, TRPV2, TTC22, TTC9B, TUG1, UBE2G1, UGT1A8, UGT3A2, VMA12, VN1R1, YPEL4, ZKSCAN2, ZMYND15, ZNF311, ZNF503, ZNF575, ZNF701, ZNF835, ZPLD1, ZSCAN5B

Silenced gene: CNIH2
